# CPC018 MCF7 24H-cccp-10.0

Organism: Homo sapiens
Source: Enrichr library LINCS L1000 Chem Pert
Set type: genes differentially expressed after treatment with a drug or compound
Resource: https://clue.io/

Up-regulated or higher (119):
- ACOX3 (acyl-CoA oxidase 3, pristanoyl)
- ACTG1 (actin gamma 1)
- ADAMTS7 (ADAM metallopeptidase with thrombospondin type 1 motif 7)
- ADCYAP1 (adenylate cyclase activating polypeptide 1)
- ADH5 (alcohol dehydrogenase 5 (class III), chi polypeptide)
- AGO2 (argonaute RISC catalytic component 2)
- AMACR (alpha-methylacyl-CoA racemase)
- AOX1 (aldehyde oxidase 1)
- APBB2 (amyloid beta precursor protein binding family B member 2)
- APEH (acylaminoacyl-peptide hydrolase)
- APOE (apolipoprotein E)
- ARG2 (arginase 2)
- ARHGEF3 (Rho guanine nucleotide exchange factor 3)
- ARID4B (AT-rich interaction domain 4B)
- ARID5B (AT-rich interaction domain 5B)
- ASB4 (ankyrin repeat and SOCS box containing 4)
- ASRGL1 (asparaginase and isoaspartyl peptidase 1)
- ATG9A (autophagy related 9A)
- ATRAID (all-trans retinoic acid induced differentiation factor)
- B9D2 (B9 domain containing 2)
- BHLHE40 (basic helix-loop-helix family member e40)
- BTF3P11 (basic transcription factor 3 pseudogene 11)
- BTNL2 (butyrophilin like 2)
- C2CD5 (C2 calcium dependent domain containing 5)
- CALU (calumenin)
- CAMK2B (calcium/calmodulin dependent protein kinase II beta)
- CAV1 (caveolin 1)
- CAV2 (caveolin 2)
- CAV3 (caveolin 3)
- CBLL1 (Cbl proto-oncogene like 1)
- CCHCR1 (coiled-coil alpha-helical rod protein 1)
- CCKAR (cholecystokinin A receptor)
- CCL18 (C-C motif chemokine ligand 18)
- CCL25 (C-C motif chemokine ligand 25)
- CCR9 (C-C motif chemokine receptor 9)
- CD209 (CD209 molecule)
- CDC5L (cell division cycle 5 like)
- CDHR1 (cadherin related family member 1)
- CEP76 (centrosomal protein 76)
- CETN1 (centrin 1)
- CFH (complement factor H)
- COLGALT2 (collagen beta(1-O)galactosyltransferase 2)
- COX16 (cytochrome c oxidase assembly factor COX16)
- CPD (carboxypeptidase D)
- CRBN (cereblon)
- CRCP (CGRP receptor component)
- CREB3L1 (cAMP responsive element binding protein 3 like 1)
- CTNNAL1 (catenin alpha like 1)
- CYLD (CYLD lysine 63 deubiquitinase)
- CYP2E1 (cytochrome P450 family 2 subfamily E member 1)
- CYP2W1 (cytochrome P450 family 2 subfamily W member 1)
- DHX38 (DEAH-box helicase 38)
- DICER1 (dicer 1, ribonuclease III)
- DNAJB4 (DnaJ heat shock protein family (Hsp40) member B4)
- DNMT3L (DNA methyltransferase 3 like)
- DPM2 (dolichyl-phosphate mannosyltransferase subunit 2, regulatory)
- DYNC2LI1 (dynein cytoplasmic 2 light intermediate chain 1)
- EI24 (EI24 autophagy associated transmembrane protein)
- ESR1 (estrogen receptor 1)
- ETV2 (ETS variant transcription factor 2)
- FBXL12 (F-box and leucine rich repeat protein 12)
- FBXO9 (F-box protein 9)
- FERRY3 (FERRY endosomal RAB5 effector complex subunit 3)
- FOXC2 (forkhead box C2)
- FOXM1 (forkhead box M1)
- FZD3 (frizzled class receptor 3)
- GAPDH (glyceraldehyde-3-phosphate dehydrogenase)
- GCFC2 (GC-rich sequence DNA-binding factor 2)
- GMFB (glia maturation factor beta)
- GYS1 (glycogen synthase 1)
- H2BC8 (H2B clustered histone 8)
- HESX1 (HESX homeobox 1)
- HLA-DRA (major histocompatibility complex, class II, DR alpha)
- HLF (HLF transcription factor, PAR bZIP family member)
- HNF4G (hepatocyte nuclear factor 4 gamma)
- HSD17B11 (hydroxysteroid 17-beta dehydrogenase 11)
- IDH2 (isocitrate dehydrogenase (NADP(+)) 2)
- IGHM (immunoglobulin heavy constant mu)
- ITGB5 (integrin subunit beta 5)
- JPT2 (Jupiter microtubule associated homolog 2)
- LAP3 (leucine aminopeptidase 3)
- LIMCH1 (LIM and calponin homology domains 1)
- LMF2 (lipase maturation factor 2)
- LMO4 (LIM domain only 4)
- MAB21L1 (mab-21 like 1)
- MAIP1 (matrix AAA peptidase interacting protein 1)
- MAPKBP1 (mitogen-activated protein kinase binding protein 1)
- NPHP4 (nephrocystin 4)
- NPM1 (nucleophosmin 1)
- PAX4 (paired box 4)
- PLCE1 (phospholipase C epsilon 1)
- PMM2 (phosphomannomutase 2)
- PNP (purine nucleoside phosphorylase)
- PPARG (peroxisome proliferator activated receptor gamma)
- PPP3R1 (protein phosphatase 3 regulatory subunit B, alpha)
- PRAF2 (PRA1 domain family member 2)
- PRKAG2 (protein kinase AMP-activated non-catalytic subunit gamma 2)
- PTK2B (protein tyrosine kinase 2 beta)
- RAD50 (RAD50 double strand break repair protein)
- REEP5 (receptor accessory protein 5)
- SLC25A13 (solute carrier family 25 member 13)
- STK10 (serine/threonine kinase 10)
- TAF1A (TATA-box binding protein associated factor, RNA polymerase I subunit A)
- TAF4 (TATA-box binding protein associated factor 4)
- TBC1D1 (TBC1 domain family member 1)
- UBQLN2 (ubiquilin 2)
- UCP3 (uncoupling protein 3)
- USP14 (ubiquitin specific peptidase 14)
- UTP25 (UTP25 small subunit processome component)
- WSB1 (WD repeat and SOCS box containing 1)
- ZNF148 (zinc finger protein 148)
- ZNF783 (zinc finger protein 783)
- ZNF79 (zinc finger protein 79)
- ZNHIT2 (zinc finger HIT-type containing 2)
- ZNHIT6 (zinc finger HIT-type containing 6)
- ZWILCH (zwilch kinetochore protein)
- ZWINT (ZW10 interacting kinetochore protein)
- ZXDB (zinc finger X-linked duplicated B)
- ZXDC (ZXD family zinc finger C)

Down-regulated or lower (138):
- STAT5B (signal transducer and activator of transcription 5B)
- DUSP3 (dual specificity phosphatase 3)
- GNB3 (G protein subunit beta 3)
- ACRV1 (acrosomal vesicle protein 1)
- TGFBR2 (transforming growth factor beta receptor 2)
- CHST3 (carbohydrate sulfotransferase 3)
- GRK3 (G protein-coupled receptor kinase 3)
- PRUNE1 (prune exopolyphosphatase 1)
- ATP6V0E1 (ATPase H+ transporting V0 subunit e1)
- IL1B (interleukin 1 beta)
- GFI1B (growth factor independent 1B transcriptional repressor)
- CYP1A1 (cytochrome P450 family 1 subfamily A member 1)
- ACOX1 (acyl-CoA oxidase 1)
- BBS7 (Bardet-Biedl syndrome 7)
- H2AC8 (H2A clustered histone 8)
- PLEKHJ1 (pleckstrin homology domain containing J1)
- FGFR2 (fibroblast growth factor receptor 2)
- AMD1 (adenosylmethionine decarboxylase 1)
- CES3 (carboxylesterase 3)
- ARMC8 (armadillo repeat containing 8)
- CD6 (CD6 molecule)
- TOR1A (torsin family 1 member A)
- GTPBP4 (GTP binding protein 4)
- APP (amyloid beta precursor protein)
- EIF4EBP1 (eukaryotic translation initiation factor 4E binding protein 1)
- CMA1 (chymase 1)
- BCL2 (BCL2 apoptosis regulator)
- ARL1 (ARF like GTPase 1)
- BACH1 (BTB domain and CNC homolog 1)
- ADGRE3 (adhesion G protein-coupled receptor E3)
- NT5DC2 (5'-nucleotidase domain containing 2)
- GABPB1 (GA binding protein transcription factor subunit beta 1)
- COPB2 (coat protein complex I subunit beta 2)
- LAMA3 (laminin subunit alpha 3)
- GNAS (GNAS complex locus)
- ANKLE2 (ankyrin repeat and LEM domain containing 2)
- FLJ11292
- BCAT1 (branched chain amino acid transaminase 1)
- DLX4 (distal-less homeobox 4)
- GK (glycerol kinase)
- BCL6 (BCL6 transcription repressor)
- DUSP4 (dual specificity phosphatase 4)
- DAXX (death domain associated protein)
- KIF14 (kinesin family member 14)
- GUCY1A2 (guanylate cyclase 1 soluble subunit alpha 2)
- CXCL2 (C-X-C motif chemokine ligand 2)
- HAMP (hepcidin antimicrobial peptide)
- ACOT13 (acyl-CoA thioesterase 13)
- TRAM2 (translocation associated membrane protein 2)
- LAGE3 (L antigen family member 3)
- CYP2C9 (cytochrome P450 family 2 subfamily C member 9)
- ASTN1 (astrotactin 1)
- ADCY1 (adenylate cyclase 1)
- CDC16 (cell division cycle 16)
- KIFBP (kinesin family binding protein)
- DYNLL1 (dynein light chain LC8-type 1)
- HROB (homologous recombination factor with OB-fold)
- FRAT2 (FRAT regulator of Wnt signaling pathway 2)
- ASGR1 (asialoglycoprotein receptor 1)
- ARSB (arylsulfatase B)
- ADAM3A (ADAM metallopeptidase domain 3A (pseudogene))
- ADSS2 (adenylosuccinate synthase 2)
- BRD4 (bromodomain containing 4)
- IKBKE (inhibitor of nuclear factor kappa B kinase subunit epsilon)
- ADAM5 (ADAM metallopeptidase domain 5 (pseudogene))
- CENPA (centromere protein A)
- FRAT1 (FRAT regulator of Wnt signaling pathway 1)
- NALF2 (NALCN channel auxiliary factor 2)
- PTPRC (protein tyrosine phosphatase receptor type C)
- CDH18 (cadherin 18)
- OXCT1 (3-oxoacid CoA-transferase 1)
- ALOX12 (arachidonate 12-lipoxygenase, 12S type)
- ST3GAL5 (ST3 beta-galactoside alpha-2,3-sialyltransferase 5)
- ITFG1 (integrin alpha FG-GAP repeat containing 1)
- MBTPS1 (membrane bound transcription factor peptidase, site 1)
- SACK1E (scaffolding CK1 anchoring protein E)
- ACTR5 (actin related protein 5)
- FXYD3 (FXYD domain containing ion transport regulator 3)
- BABAM2 (BRISC and BRCA1 A complex member 2)
- FERMT2 (FERM domain containing kindlin 2)
- ATP6V0A1 (ATPase H+ transporting V0 subunit a1)
- CTNNA1 (catenin alpha 1)
- NTRK2 (neurotrophic receptor tyrosine kinase 2)
- H2AC6 (H2A clustered histone 6)
- GTF2A1 (general transcription factor IIA subunit 1)
- ASB1 (ankyrin repeat and SOCS box containing 1)
- GUCA2B (guanylate cyclase activator 2B)
- DCAKD (dephospho-CoA kinase domain containing)
- CYP51A1 (cytochrome P450 family 51 subfamily A member 1)
- FUBP1 (far upstream element binding protein 1)
- PAFAH1B3 (platelet activating factor acetylhydrolase 1b catalytic subunit 3)
- JMJD6 (jumonji domain containing 6, arginine demethylase and lysine hydroxylase)
- MYL9 (myosin light chain 9)
- ATP8B4 (ATPase phospholipid transporting 8B4 (putative))
- GPX7 (glutathione peroxidase 7)
- FOLH1 (folate hydrolase 1)
- EED (embryonic ectoderm development)
- CHI3L1 (chitinase 3 like 1)
- CDKL5 (cyclin dependent kinase like 5)
- ABHD2 (abhydrolase domain containing 2, acylglycerol lipase)
- TFDP1 (transcription factor Dp-1)
- ANKRD2 (ankyrin repeat domain 2)
- COL4A6 (collagen type IV alpha 6 chain)
- RPN1 (ribophorin I)
- ASNS (asparagine synthetase (glutamine-hydrolyzing))
- COL5A1 (collagen type V alpha 1 chain)
- ELMO1 (engulfment and cell motility 1)
- BAD (BCL2 associated agonist of cell death)
- PIP4K2B (phosphatidylinositol-5-phosphate 4-kinase type 2 beta)
- DBN1 (drebrin 1)
- CNOT4 (CCR4-NOT transcription complex subunit 4)
- ACTR3 (actin related protein 3)
- FGF18 (fibroblast growth factor 18)
- GPATCH3 (G-patch domain containing 3)
- GDF2 (growth differentiation factor 2)
- GMIP (GEM interacting protein)
- PSME2 (proteasome activator subunit 2)
- ACTB (actin beta)
- CNTLN (centlein)
- ATP6V1D (ATPase H+ transporting V1 subunit D)
- ALOX12B (arachidonate 12-lipoxygenase, 12R type)
- APAF1 (apoptotic peptidase activating factor 1)
- ARHGAP26 (Rho GTPase activating protein 26)
- ZC2HC1C (zinc finger C2HC-type containing 1C)
- CD86 (CD86 molecule)
- CD47 (CD47 molecule)
- GAS7 (growth arrest specific 7)
- B4GALT7 (beta-1,4-galactosyltransferase 7)
- SATB1 (SATB homeobox 1)
- ANXA3 (annexin A3)
- ANKHD1 (ankyrin repeat and KH domain containing 1)
- ALAD (aminolevulinate dehydratase)
- TIMM17B (translocase of inner mitochondrial membrane 17B)
- AMH (anti-Mullerian hormone)
- ADCK2 (aarF domain containing kinase 2)
- GML (glycosylphosphatidylinositol anchored molecule like)
- EGFR (epidermal growth factor receptor)
- DEGS1 (delta 4-desaturase, sphingolipid 1)
